Organism: Homo sapiens
Source: Harmonizome dataset NIBR DRUG-seq U2OS MoA Box Gene Expression Profiles
Set type: drug perturbation
Association: gene-drug perturbation associations by differential expression of gene following drug perturbation
Measurement: gene expression by RNA-seq

Increased expression (3):
- CCT7 (chaperonin containing TCP1 subunit 7)
- APRT (adenine phosphoribosyltransferase)
- PGP (phosphoglycolate phosphatase)

Gene set: AB-02-TI14_10uM
Dose=10uM, (R)-N-[2-Chloro-4-(piperazinosulfonyl)phenyl]-2-methyl-2-hydroxy-3,3,3-trifluoropropionamide, Pyruvate Dehydrogenase Kinase (PDHK;PDK) Inhibitors targeting PDK2, PDK3, PDK4 (Novartis, 10387163)
Link: https://pubchem.ncbi.nlm.nih.gov/compound/10387163
